Gene set: CPC006 SKM1 6H-sb 225002-11.1
Species: Homo sapiens
Database: Enrichr library LINCS L1000 Chem Pert
Set type: genes differentially expressed after treatment with a drug or compound
Resource: https://clue.io/

Up-regulated or higher (100):
ACAA2 ACTL7A ADAM23 ADAMTS8 ADCYAP1 AFTPH AGK AGO2 AIMP2 ALDH1L1 ANKRA2 AQP1 ARID5B ASMTL ATF1 ATF4 ATP11A ATP6V1E1 ATXN10 CACNG5 CALCB CAP1 CAPRIN1 CCND2 CDC20
CDHR1 CEP170 CEP68 CEP97 CFH CLDN7 CLEC16A CLU CNKSR1 COIL COMMD8 COPZ2 COX7A2 COX7B DDX18 DTL EGFR EHD1 ENSA ERLIN1 GAPDH GNAI2 GTF2H2B GYS1 HADHA
HDAC6 HNRNPA3 HOMER2 HOXC10 HSPA1L HTR5A IDS IDUA IFNGR1 IFRD1 ILK ITGA2B JPT2 KHSRP KIF22 KIF5B KIRREL1 L1CAM LMO4 MAGOHB MAP4K4 MIA2 MTMR2 NOS3 NR0B1
NR0B2 OSGIN1 PDE4DIP PGAM1 PMAIP1 PRPF18 PTK2B RANBP2 RBPJ RPS6KB1 RSU1 SMC1A STIMATE SUB1 SYNE2 TBC1D1 TEX41 TJP1 TNK2 TP53 TRIB3 ULK2 WWOX XRCC4 ZNF335

Down-regulated or lower (67):
- AAK1 (AP2 associated kinase 1)
- ABCC3 (ATP binding cassette subfamily C member 3)
- ABLIM1 (actin binding LIM protein 1)
- ACADL (acyl-CoA dehydrogenase long chain)
- ACOT9 (acyl-CoA thioesterase 9)
- ADGRB3 (adhesion G protein-coupled receptor B3)
- AFM (afamin)
- AGL (amylo-alpha-1,6-glucosidase and 4-alpha-glucanotransferase)
- AKAP6 (A-kinase anchoring protein 6)
- AOX1 (aldehyde oxidase 1)
- AP2S1 (adaptor related protein complex 2 subunit sigma 1)
- AP3S2 (adaptor related protein complex 3 subunit sigma 2)
- ARPC2 (actin related protein 2/3 complex subunit 2)
- ASPN (asporin)
- ATF7IP (activating transcription factor 7 interacting protein)
- BABAM2 (BRISC and BRCA1 A complex member 2)
- BEND5 (BEN domain containing 5)
- C11orf71 (chromosome 11 open reading frame 71)
- C1QBP (complement C1q binding protein)
- CABIN1 (calcineurin binding protein 1)
- CAPRIN2 (caprin family member 2)
- CARHSP1 (calcium regulated heat stable protein 1)
- CAV2 (caveolin 2)
- CCDC81 (coiled-coil domain containing 81)
- CCNF (cyclin F)
- CD46 (CD46 molecule)
- CD7 (CD7 molecule)
- CDC14B (cell division cycle 14B)
- CDC42BPA (CDC42 binding protein kinase alpha)
- CETP (cholesteryl ester transfer protein)
- CIRBP (cold inducible RNA binding protein)
- COG7 (component of oligomeric golgi complex 7)
- CORIN (corin, serine peptidase)
- CREBBP (CREB binding lysine acetyltransferase)
- DICER1 (dicer 1, ribonuclease III)
- DLGAP1 (DLG associated protein 1)
- DNAJB1 (DnaJ heat shock protein family (Hsp40) member B1)
- DTNA (dystrobrevin alpha)
- DUSP3 (dual specificity phosphatase 3)
- EOGT (EGF domain specific O-linked N-acetylglucosamine transferase)
- EPB41L1 (erythrocyte membrane protein band 4.1 like 1)
- EPHA3 (EPH receptor A3)
- EPO (erythropoietin)
- ERP44 (endoplasmic reticulum protein 44)
- FBXL8 (F-box and leucine rich repeat protein 8)
- FLNB (filamin B)
- GAR1 (GAR1 ribonucleoprotein)
- GART (phosphoribosylglycinamide formyltransferase, phosphoribosylglycinamide synthetase, phosphoribosylaminoimidazole synthetase)
- GH1 (growth hormone 1)
- HAND2 (heart and neural crest derivatives expressed 2)
- IER3 (immediate early response 3)
- KDM3A (lysine demethylase 3A)
- KLK13 (kallikrein related peptidase 13)
- LMF2 (lipase maturation factor 2)
- LPGAT1 (lysophosphatidylglycerol acyltransferase 1)
- NEU2 (neuraminidase 2)
- NOLC1 (nucleolar and coiled-body phosphoprotein 1)
- NRAS (NRAS proto-oncogene, GTPase)
- OPLAH (5-oxoprolinase, ATP-hydrolysing)
- PRKACA (protein kinase cAMP-activated catalytic subunit alpha)
- RAI14 (retinoic acid induced 14)
- SNRPD1 (small nuclear ribonucleoprotein D1 polypeptide)
- SPEN (spen family transcriptional repressor)
- TICAM1 (TIR domain containing adaptor molecule 1)
- TSPAN6 (tetraspanin 6)
- YWHAH-AS1 (YWHAH antisense RNA 1)
- ZNF862 (zinc finger protein 862)
